Adenine_Hs 766T
Homo sapiens, Harmonizome dataset Tahoe Therapeutics Tahoe 100M Perturbation Atlas

Adenine perturbation in Hs 766T cell line (Tahoe Therapeutics)

Set type: drug perturbation
Association: gene-drug perturbation associations by differential expression of gene following drug perturbation
Measurement: gene expression by RNA-seq

Increased expression (100):
MTSS1, TIMP3, LMO7, PODXL, FTH1, PALM2AKAP2, PLEC, SLC35F3, TRIO, INTS6, TGM2, KCNK1, KCNMA1, SQSTM1, ST3GAL6, RAI14, LAMC2, PDLIM5, NAV2, ZMYND8, SULF2, MACF1, MSN, PCDH1, MEF2A,
PLS3, HERC4, PTK2, SLC5A3, HM13, HLA-E, ALCAM, DDX60L, BCAR3, PDE4D, EXT1, TINAGL1, AHNAK, MPRIP, ZMIZ1, SMYD3, ANKRD11, ANO1, JMJD1C, CDK6, DOK5, CEMIP, MYH9, DENND1A, EIF3A,
CDKN2A, NCOR2, EHBP1L1, EEF1A1, HIVEP1, VEGFA, EGFR, CLIC4, HDAC9, SPIRE1, AOPEP, N4BP2L2, GBE1, EFNA5, ATP2B4, RALY, THSD4, TRAPPC9, ABI3BP, HSPG2, SERPINE2, KIAA1217, WDFY2, EPB41L1, SMG1,
ASAP2, IARS1, HMGA2, LAMA5, SLC2A1, UTRN, ASPH, RNF217, CDH11, CMIP, EXOC4, CORO2A, PSD3, SMURF1, CDR2, RAD51B, NIBAN2, BHLHE40, PLTP, KDM4C, RPS6KA3, ATP9A, PTPRB, BLCAP, GRB10

Decreased expression (100):
- GAPDH (glyceraldehyde-3-phosphate dehydrogenase)
- TMSB10 (thymosin beta 10)
- MT2A (metallothionein 2A)
- RPS21 (ribosomal protein S21)
- ARL6IP1 (ARL6 interacting reticulophagy regulator 1)
- CLU (clusterin)
- TMSB4X (thymosin beta 4 X-linked)
- GPRC5A (G protein-coupled receptor class C group 5 member A)
- B2M (beta-2-microglobulin)
- YBX3 (Y-box binding protein 3)
- ERC2 (ELKS/RAB6-interacting/CAST family member 2)
- LMNA (lamin A/C)
- VCL (vinculin)
- NUCKS1 (nuclear casein kinase and cyclin dependent kinase substrate 1)
- GNAS (GNAS complex locus)
- RPS19 (ribosomal protein S19)
- S100A10 (S100 calcium binding protein A10)
- PTMA (prothymosin alpha)
- HSPA5 (heat shock protein family A (Hsp70) member 5)
- IFI16 (interferon gamma inducible protein 16)
- LOC112694756 (uncharaterized LOC112694756)
- TOP2A (DNA topoisomerase II alpha)
- ANLN (anillin, actin binding protein)
- ID1 (inhibitor of DNA binding 1)
- NAMPT (nicotinamide phosphoribosyltransferase)
- IFITM3 (interferon induced transmembrane protein 3)
- NDRG1 (N-myc downstream regulated 1)
- ALDH3A1 (aldehyde dehydrogenase 3 family member A1)
- RPL8 (ribosomal protein L8)
- RPLP2 (ribosomal protein lateral stalk subunit P2)
- MT1X (metallothionein 1X)
- S100A4 (S100 calcium binding protein A4)
- IFI6 (interferon alpha inducible protein 6)
- RPLP1 (ribosomal protein lateral stalk subunit P1)
- SLC25A5 (solute carrier family 25 member 5)
- KRT17 (keratin 17)
- RPL32 (ribosomal protein L32)
- IER3 (immediate early response 3)
- S100A6 (S100 calcium binding protein A6)
- H1-0 (H1.0 linker histone)
- ENO1 (enolase 1)
- RPL12 (ribosomal protein L12)
- IFITM1 (interferon induced transmembrane protein 1)
- CUL4B (cullin 4B)
- IFIT2 (interferon induced protein with tetratricopeptide repeats 2)
- IRF2BP2 (interferon regulatory factor 2 binding protein 2)
- ITGA2 (integrin subunit alpha 2)
- IGFBP4 (insulin like growth factor binding protein 4)
- RPS6 (ribosomal protein S6)
- TAGLN2 (transgelin 2)
- KMT2E (lysine methyltransferase 2E (inactive))
- SF3B2 (splicing factor 3b subunit 2)
- SH3BGRL3 (SH3 domain binding glutamate rich protein like 3)
- RPL23 (ribosomal protein L23)
- IL1RAPL1 (interleukin 1 receptor accessory protein like 1)
- PFN1 (profilin 1)
- PGK1 (phosphoglycerate kinase 1)
- ATP5F1E (ATP synthase F1 subunit epsilon)
- MARCKS (myristoylated alanine rich protein kinase C substrate)
- TM4SF1 (transmembrane 4 L six family member 1)
- S100A9 (S100 calcium binding protein A9)
- ITGA6 (integrin subunit alpha 6)
- PRELID2 (PRELI domain containing 2)
- ARPC1B (actin related protein 2/3 complex subunit 1B)
- LMAN1 (lectin, mannose binding 1)
- SYPL1 (synaptophysin like 1)
- CTNND1 (catenin delta 1)
- EIF4A1 (eukaryotic translation initiation factor 4A1)
- PLAT (plasminogen activator, tissue type)
- RPL36A (ribosomal protein L36a)
- RPL35 (ribosomal protein L35)
- WASF2 (WASP family member 2)
- SAMD9 (sterile alpha motif domain containing 9)
- SLC38A2 (solute carrier family 38 member 2)
- MORF4L2 (mortality factor 4 like 2)
- DLG1 (discs large MAGUK scaffold protein 1)
- TPT1 (tumor protein, translationally-controlled 1)
- FSCN1 (fascin actin-bundling protein 1)
- OGA (O-GlcNAcase)
- CNRIP1 (cannabinoid receptor interacting protein 1)
- UQCRB (ubiquinol-cytochrome c reductase binding protein)
- ZNFX1 (zinc finger NFX1-type containing 1)
- COX4I1 (cytochrome c oxidase subunit 4I1)
- ITM2B (integral membrane protein 2B)
- RSF1 (remodeling and spacing factor 1)
- TPX2 (TPX2 microtubule nucleation factor)
- RPS4X (ribosomal protein S4 X-linked)
- IFIH1 (interferon induced with helicase C domain 1)
- RPL36 (ribosomal protein L36)
- MYL12B (myosin light chain 12B)
- PLAC8 (placenta associated 8)
- DSTN (destrin, actin depolymerizing factor)
- ZC3HAV1 (zinc finger CCCH-type containing, antiviral 1)
- YWHAB (tyrosine 3-monooxygenase/tryptophan 5-monooxygenase activation protein beta)
- RB1CC1 (RB1 inducible coiled-coil 1)
- LIFR (LIF receptor subunit alpha)
- HSP90B1 (heat shock protein 90 beta family member 1)
- RPLP0 (ribosomal protein lateral stalk subunit P0)
- IGF2 (insulin like growth factor 2)
- MIDN (midnolin)
